Set: BRD-A03323675_-666_VCAP_6.0_h_10.0_um
Species: Homo sapiens
Database: Harmonizome dataset LINCS L1000 CMAP Signatures of Differentially Expressed Genes for Small Molecules
Set type: small molecule perturbation
Association: gene-small molecule associations by differential expression of gene following small molecule perturbation
Measurement: gene expression by L1000 assay

Increased expression (26):
- 1060P11.3
- ACSL3 (acyl-CoA synthetase long chain family member 3)
- BCAT1 (branched chain amino acid transaminase 1)
- CYP51A1 (cytochrome P450 family 51 subfamily A member 1)
- DDIT4 (DNA damage inducible transcript 4)
- DHCR24 (24-dehydrocholesterol reductase)
- DHCR7 (7-dehydrocholesterol reductase)
- EBP (EBP cholestenol delta-isomerase)
- FDFT1 (farnesyl-diphosphate farnesyltransferase 1)
- FDPS (farnesyl diphosphate synthase)
- HMGCR (3-hydroxy-3-methylglutaryl-CoA reductase)
- HMGCS1 (3-hydroxy-3-methylglutaryl-CoA synthase 1)
- ID2 (inhibitor of DNA binding 2)
- IDI1 (isopentenyl-diphosphate delta isomerase 1)
- INSIG1 (insulin induced gene 1)
- KLK6 (kallikrein related peptidase 6)
- LDLR (low density lipoprotein receptor)
- LSS (lanosterol synthase)
- MSMO1 (methylsterol monooxygenase 1)
- MTHFD2 (methylenetetrahydrofolate dehydrogenase (NADP+ dependent) 2, methenyltetrahydrofolate cyclohydrolase)
- NSDHL (NAD(P) dependent 3-beta-hydroxysteroid dehydrogenase NSDHL)
- SC5D (sterol-C5-desaturase)
- SCD (stearoyl-CoA desaturase)
- SQLE (squalene epoxidase)
- TRAM1 (translocation associated membrane protein 1)
- XBP1 (X-box binding protein 1)

Decreased expression (6):
NR4A3 TLR4 NID1 TWIST1 COLEC12 EPB41L3
